Organism: Homo sapiens
Source: Harmonizome dataset Carcinogenome Chemical Perturbation Carcinogenicity Signatures
Set type: small molecule perturbation
Association: gene-small molecule perturbation associations by differential expression of gene following small molecule perturbation
Measurement: gene expression by L1000 assay

Increased expression (30):
P4HTM, ABCC5, ADGRE5, CDPF1, DYRK3, SSBP2, ARL4C, PRR15L, SLC27A3, GPER1, RRS1, VGLL4, CCDC85B, CHMP6, MAP7, H2BC12, LOC122526780, ADAM10, CCNF, LSR, SHC1, ADAT1, WDTC1, SCHIP1, TLR4,
GPATCH8, B3GNT2, AXIN1, DNAAF11, SIK2

Decreased expression (28):
- TLCD3A (TLC domain containing 3A)
- IARS2 (isoleucyl-tRNA synthetase 2, mitochondrial)
- DHRS7 (dehydrogenase/reductase 7)
- VAT1 (vesicle amine transport 1)
- TSPAN4 (tetraspanin 4)
- TIMM9 (translocase of inner mitochondrial membrane 9)
- CNDP2 (carnosine dipeptidase 2)
- CCNB2 (cyclin B2)
- MAPK13 (mitogen-activated protein kinase 13)
- CSNK1E (casein kinase 1 epsilon)
- TOR1A (torsin family 1 member A)
- ERC2 (ELKS/RAB6-interacting/CAST family member 2)
- ANKRD10 (ankyrin repeat domain 10)
- CLTB (clathrin light chain B)
- DDX3Y (DEAD-box helicase 3 Y-linked)
- WASHC4 (WASH complex subunit 4)
- CASP7 (caspase 7)
- LSM5 (LSM5 homolog, U6 small nuclear RNA and mRNA degradation associated)
- HSPA8 (heat shock protein family A (Hsp70) member 8)
- FBXL12 (F-box and leucine rich repeat protein 12)
- CHRDL1 (chordin like 1)
- ST6GALNAC2 (ST6 N-acetylgalactosaminide alpha-2,6-sialyltransferase 2)
- PGM1 (phosphoglucomutase 1)
- LIN7B (lin-7 cell polarity scaffold B)
- NRIP1 (nuclear receptor interacting protein 1)
- RBM15B (RNA binding motif protein 15B)
- DAAM1 (dishevelled associated activator of morphogenesis 1)
- ZNF274 (zinc finger protein 274)

Set: CRCGN008_HEPG2_24H:O11
beta-carotene 1.26 um perturbation at 24 h in HEPG2 (Carcinogenome)
